AD-86-OB87_1uM
Homo sapiens, Harmonizome dataset NIBR DRUG-seq U2OS MoA Box Gene Expression Profiles

Dose=1uM, Tirbanibulin, c-src allosteric inihitor;Tubulin polymerization inhibitors;Antimitotic Drugs;Inhibitors of Signal Transduction Pathways;Src Kinase Inhibitors;allosteric Src inhibitor targeting SRC, TUBG2 (Novartis, 23635314)

Link: https://pubchem.ncbi.nlm.nih.gov/compound/23635314
Set type: drug perturbation
Association: gene-drug perturbation associations by differential expression of gene following drug perturbation
Measurement: gene expression by RNA-seq

Increased expression (486):
TAGLN, MT2A, ATP6V0B, HRNR, KRT34, SDC4, MT1E, SMAGP, UPP1, RHOC, CLIC1, KRTAP2-3, RANGAP1, PHLDA2, MAP2K3, COTL1, CSRP1, CDC20, PPIF, MTCH1, SSR3, TMED3, IL32, SYNGR2, PLAUR,
TRAF1, EIF4EBP1, RPS19BP1, CCL3, PDLIM4, C8orf33, PFN1, CTTN, OCIAD2, NOP16, POTEF, MYL9, IFRD2, SLC1A5, IRAK1, AEN, PTPRF, MRPS34, INSL4, KDELR2, TSPO, DNPEP, HLA-B, TNFRSF12A, FOSL1,
YIF1A, HSPA8, FOXE3, SH3BGRL3, IL11, TAGLN2, DUSP12, CLPP, BCAP31, RELB, SPNS1, ZNF598, PYCR1, AUP1, AMPD2, CLMB, TACR1, SLC52A2, KRT17, ERCC1, UBALD2, SH2D5, TMSB10, RAB32, ATG101,
RHOF, PPIB, MLF2, MCRIP1, ATF4, TGM2, AKR1A1, PPP1R18, PPY, AIG1, TRIB3, MAP4, EMD, BIRC5, OSBP2, PIM3, CCL4L2, LINC02762, ACTG2, UBE2L3, ALG3, ARFGAP1, TNIP1, TOMM34, GPR176,
BOP1, USB1, YRDC, TM4SF1, PSMD2, MAPKAPK3, PEA15, IL24, HSP90AB1, EFHD2, CCL4, ATAD3B, ITPA, DUSP3, PSMG3, NOC2L, SHISA5, TIMP1, FOXD1, TXNL4A, PLK1, SCAMP3, CD63, TAPBP, ETV4,
ARPC1B, PPP1R15A, SLC7A5, MED10, NFKBIE, QSOX1, ZYX, COMMD7, PLOD3, PCSK7, CHPF, CIB1, PLIN3, FGF1, CMTM3, SLC39A13, SURF4, YKT6, ESM1, ILK, SLC20A1, WDR1, MRPL52, RPL29, LBHD1,
PHC2, KISS1, CCL20, EMILIN2, ALPL, MFSD12, RFTN1, SF1, IER3, CD44, TMEM147, CYSTM1, SPHK1, RFNG, UBE2S, RNASEK, FBXW5, SIRPA, TAC4, RRP9, LAMTOR1, PNPO, BYSL, COASY, SLC3A2,
MBOAT7, KIFC3, DPH2, ADGRE5, CLK3, MANBAL, LRRC59, HAX1, DUSP7, IPO4, GRINA, CAVIN1, TRAPPC3, SERF2, SEC13, PIEZO1, PLAU, SLC39A14, PXDN, LAYN, POLR1D, MT1X, IER2, ELOVL1, NUTF2,
CANT1, PLEC, ACTR1B, PFDN2, ROBO4, PSMD13, DCTPP1, RND3, KXD1, CXCL8, CSTB, B4GALT3, LTBR, DDX56, LSM10, CDC42EP1, HSPD1, TNFAIP1, TPD52L2, INF2, BAG1, RNF145, ARHGAP1, NUPR1, ZNF593,
GLIPR1, HLA-E, HUS1B, KIF2C, IL4I1, NFKB2, MAFF, NUDC, ARC, EXTL3, GOLT1A, CCNB1, DMKN, NOP10, CEBPB, ODF2, SGTA, TRMU, ENKD1, ATP6V1F, EPHA2, LYPLA2, ESRRA, DVL1, SLC5A6,
SELENOM, BAK1, PPM1F, TMEM154, TRPM2, TOX4, RHOG, HPCAL1, USP36, MRPL4, CORO1C, PPP1R14B, EEF1AKMT4, RPL35, MCL1, TLNRD1, AP1M1, RSL24D1, SPINK1, RELT, CD81, AAR2, SCG5, E2F4, HLA-C,
PEF1, IMP4, EMC3, MAP7D1, MAPKAPK2, ELF3, SLC25A39, SAA2, SQSTM1, MTMR14, DRG2, SLC25A19, EMP3, WDR45B, NEIL2, PTGES2, YDJC, CALB2, ACTN1, CUEDC2, ARPC4-TTLL3, COPRS, POLR3D, FGF5, CSNK2B,
EXT1, ARHGDIA, EGFL7, TANK, WWC1, SRPRB, DDX41, CLTB, DGUOK, CCL2, RACK1, NLE1, UCK2, OSCAR, ARID5A, CORO2B, JMJD6, B4GALT2, B3GAT3, RPLP2, MOGAT1, MRPS23, AURKAIP1, EIF3G, CCL3L1,
PPP3CA, NDUFAF3, RAC2, WDR45, UBE2M, UQCC1, STK40, CDC42, MICAL2, MRPL12, LAMA1, FN1, PLA2G4C, CCNQ, CISD3, TMEM219, TMBIM1, CSF2, GGA1, SAR1A, RABEPK, SSR2, KLF6, EIF4G1, WDR46,
MYL12A, OTUB1, MT1H, GLRX, PHB2, GOLGA7B, SNAPC2, MPST, RCN3, HMCES, C19orf53, SEMA7A, NFKB1, XBP1, COMMD5, RGMB, OAF, NRBP1, EMC6, FRMD8, TIMM13, ACTG1, NSUN5, HSPA9, ARHGAP22,
POMGNT1, COX19, HBEGF, POP7, RAB5C, BCL2L12, RNASE7, PRELID1, SLC7A6, NUP93, MYDGF, LPCAT1, CDK2AP2, TEX261, SLC19A1, GUK1, BCL2L1, EIF2B2, NOL6, PNO1, ATP5F1D, SLC43A3, B4GALT5, NEDD4L, GOLGA2,
POLR1E, SOWAHC, CTDP1, EMC8, HGS, RPL39L, DRC4, TPX2, ECSIT, TOMM40, SMOX, ZNHIT1, SLC35C1, EDC3, LY6K, CLPTM1, GIPC1, ATIC, MAP1LC3B, RANGRF, RPL36AL, RRAS, FLNA, SLC25A22, TNFRSF10B,
MRPS18A, DCDC2C, P4HB, CNIH4, PRR13, CIAO2B, TRAF4, PDCD11, MRPS26, DUS1L, SLC35F6, RRP12, GPSM1, PTDSS2, UBFD1, MMP9, AURKB, RRP7A, REX1BD, EXOSC4, HM13, DLGAP4, KRT15, ZNFX1, WDR77,
NFKBIZ, CD274, CHMP1A, PRMT1, CD59, TECPR1, ITGA3, MRPS2, TRIM35, STX16, RPSA, ITM2C, SH3GL1, WDR13, FKBP4, DDX39B, CAMK2N1, NAA20, FAT3, MYC, TMBIM6, LSM2, GPAT4, DUSP2, TRABD,
NELFE, HSPBP1, TSR3, MAX, CTSD, GM2A, RP9, RBM42, TPST1, FLAD1, MRTO4

Decreased expression (344):
TUBB, DHRS2, TMSB4X, RRM2, EDN2, CLPTM1L, TUBB4B, PCLAF, TPM1, IMPA2, BMP4, CXCL14, CENPM, HAPLN1, TUBA1B, TUBB2B, MAGED1, TMEM37, CPA4, F2R, GSTM4, HSD17B4, GINS2, ARL4C, MCM3,
TUBA1A, MCM6, TFDP1, GADD45B, CIRBP, PDXK, MAB21L4, CCDC80, PLCXD1, FOXS1, ACKR3, CDKN2C, CHAMP1, MDK, RHOBTB3, TMSB15B, GSN, MCM5, CAV1, PMEPA1, NDUFAF8, PLAC8, POLA2, LAMA5, AKIP1,
SLC12A7, PTMA, TUBA4A, MCM7, CENPN, LMCD1, HNRNPD, DUT, AP1M2, TUBA3C, WNT11, ARHGEF40, LOXL4, FXYD6-FXYD2, HEXIM1, TSC22D1, MN1, CLDN4, E2F1, HR, KLK6, CRIP2, RBFOX2, CARHSP1, SYNPO,
CTSL, HRCT1, MUSK, ZNF467, MTHFD1, REXO2, BEX3, TYMS, LRIG1, KREMEN2, PCLO, SMAD6, ADGRG1, COL16A1, NREP, MFAP2, NOTCH3, SSC4D, CRELD2, STMN1, FHL2, RCOR3, CDC45, MIMS2, PTRHD1,
GXYLT2, SUMO2, SDC2, KCNJ3, PIKFYVE, CENPH, KRT80, MTHFD2L, IDH2, RAB7B, RARRES2, TAFA5, CNFN, DDIT4, KRT10, SLC33A2, PLK2, ANXA8L1, IRF2BP2, C1orf198, KRT75, RNF103-CHMP3, ARL4D, ID1, CD70,
CCNE1, FZD2, PSD3, LPCAT3, MAGED4B, LCTL, S100A10, AHNAK2, SOX4, PRAME, IRS1, IGF1R, KRT8, PI4KA, SEPTIN3, CDC6, IDH1, TUBB4A, RPS12, HBP1, FUNDC2, EEF1A1, MPP7, NAP1L1, C22orf39,
S100A4, CDKN1C, PARP2, SEPTIN6, COL1A1, EPHB6, CYB5A, NXN, LOC102724023, OSBPL10, WDR76, TPT1, YWHAQ, METRNL, SIVA1, AK5, RNF187, RNASEH2C, RPS3, TUBA1C, TCP11L1, GLS2, TRRAP, DAND5, ANXA2,
ZFYVE26, SPACA6, RAB11FIP4, HNRNPDL, EID1, PARD6G, RBM23, CSDC2, XPC, DNAJC1, RIMS3, SERTAD4, SCX, STRA6, IER5, TSTD1, MGME1, KIF20B, AJUBA, FOXO6, NCOA3, C1QTNF12, TOP2A, TNRC6B, SOCS1,
TMEM106C, PRIM1, GTF2IRD2B, NES, S100A2, EPHB3, KANK2, SHOC1, CTDSPL, ALDH3B1, APLP1, NIN, MAF, TNNI3, C19orf81, LARP6, ARMCX2, ZMIZ1, SLBP, TMEM200C, ZNF251, TNNT2, CXXC5, PHPT1, DNAJC9,
TMEM255A, PPIC, SYNGR1, PIANP, DHFR, RMI2, TEAD2, ANP32B, CRABP2, OGDHL, PFN2, GNAS, DIS3L, PIK3IP1, SAC3D1, TGFBI, C1QTNF2, NDN, PAPSS1, DSN1, HADH, CSTF2T, TCF19, MATR3, VMP1,
HMGN3, PIK3R3, GAMT, SERPINH1, GAS6, PLCE1, SLC38A2, CDK14, CMAS, CDK4, TP53I11, SPTB, ARHGAP29, ABLIM1, CCDC34, RPL5, TRIM16, MTURN, ZCCHC3, SMIM29, ZNF395, SNRPN, RBM3, CEP76, NFIB,
DNMT1, SPSB4, ARID1A, FIBCD1, ATP5MC1, MMD, PLCD1, FBXO5, PAQR4, PDLIM1, LRRC37B, SLC6A16, MXD3, LRRN1, MCF2L, CALM1, GKN1, STAU1, DPP8, UBE4B, KHK, SVBP, CBX2, VASN, HOXD11,
DOCK1, UNG, DNAJC15, MAPK9, ZKSCAN2, PITX2, LCK, VAMP1, PLEKHG2, NMT2, HNRNPA1, FAM110D, C11orf71, PLEKHG4B, RPL11, C1orf53, DDB2, TBC1D2, PCNA, DZIP1, ENC1, CASP6, PNMA1, FAM111A, SHMT1,
DDTL, NUDT15, LMNB1, ST6GALNAC5, JPT1, ALOX5, MYH10, COMMD3-BMI1, RPS14, DDX17, METAP1, ZNF138, ADGRD1, TBCD, STXBP6, NUDT16L1, C16orf95, ASS1, TRERF1
